BRD-K90382497_GW-843682X_HS578T_24_h_1.11_um
Homo sapiens, Harmonizome dataset LINCS L1000 CMAP Signatures of Differentially Expressed Genes for Small Molecules

Set type: small molecule perturbation
Association: gene-small molecule associations by differential expression of gene following small molecule perturbation
Measurement: gene expression by L1000 assay

Increased expression (44):
- SERPINA3 (serpin family A member 3)
- PDLIM5 (PDZ and LIM domain 5)
- LRRC59 (leucine rich repeat containing 59)
- JMJD6 (jumonji domain containing 6, arginine demethylase and lysine hydroxylase)
- DKK1 (dickkopf Wnt signaling pathway inhibitor 1)
- TF (transferrin)
- TFF1 (trefoil factor 1)
- APOA2 (apolipoprotein A2)
- AMFR (autocrine motility factor receptor)
- IGF2BP3 (insulin like growth factor 2 mRNA binding protein 3)
- SMTN (smoothelin)
- TBL1X (transducin beta like 1 X-linked)
- CA12 (carbonic anhydrase 12)
- NEK2 (NIMA related kinase 2)
- MPPED2 (metallophosphoesterase domain containing 2)
- COL2A1 (collagen type II alpha 1 chain)
- AFP (alpha fetoprotein)
- AHSG (alpha 2-HS glycoprotein)
- MICAL2 (microtubule associated monooxygenase, calponin and LIM domain containing 2)
- ATF5 (activating transcription factor 5)
- TRAPPC3 (trafficking protein particle complex subunit 3)
- CDC42EP4 (CDC42 effector protein 4)
- YKT6 (YKT6 vesicular SNARE protein)
- RGS10 (regulator of G protein signaling 10)
- GAS2L1 (growth arrest specific 2 like 1)
- APOH (apolipoprotein H)
- AURKA (aurora kinase A)
- APOB (apolipoprotein B)
- KIF14 (kinesin family member 14)
- DLK1 (delta like non-canonical Notch ligand 1)
- NELL2 (neural EGFL like 2)
- FHL1 (four and a half LIM domains 1)
- ARG2 (arginase 2)
- MFAP3L (microfibril associated protein 3 like)
- KIF5C (kinesin family member 5C)
- PLK1 (polo like kinase 1)
- ALB (albumin)
- 1060P11.3
- SCRG1 (stimulator of chondrogenesis 1)
- RTCA (RNA 3'-terminal phosphate cyclase)
- AKIRIN1 (akirin 1)
- ABAT (4-aminobutyrate aminotransferase)
- CRK (CRK proto-oncogene, adaptor protein)
- TCL1A (TCL1 family AKT coactivator A)

Decreased expression (72):
MTHFD1, INA, RHOBTB1, ANOS1, ANXA4, CCNE2, MN1, AKR1C3, WNT5A, KLHL9, SFTPB, CEACAM5, LIMCH1, VCAN, HLA-DQA1, LYN, MCL1, RARRES2, PNMA2, SCGB1A1, FAS, DNAJA3, NEDD9, PARP2, COMT,
KRT7, SFTPC, THBS2, ENO2, HOXA5, NETO2, DCN, FRY, TCIM, CD47, KCNS3, GPNMB, FABP4, MAGED1, ANK3, PRAME, MYH10, SFTPA2, CEACAM6, SLC38A2, TUSC3, TM4SF1, MEGF9, NREP, APEX1,
ACKR3, VAT1, NEFL, EFR3A, EMP1, MMP7, LUM, NAMPT, ATP1B1, ATP6V1A, MPO, SFTPD, TFAP2A, AKR1B10, CYB5A, S100A8, ADAMTS1, PLS1, B4GALT5, G6PD, LAPTM4B, SPP1
